# Substantia Nigra Pars Compacta GSE64452 1

Organism: Mus musculus
Source: Enrichr library RNAseq Automatic GEO Signatures Mouse
Set type: genes differentially expressed between conditions of a GEO RNA-seq study

Up-regulated or higher (250):
Acot7, Actb, Actg1, Acyp1, Agpat4, Aldh1a1, Aldh1a7, Aldoa, App, Arhgap6, Arl6ip1, Atp5f1a, Atp5f1b, Atp5pb, Atp6v0c, Atp6v1b2, Atp6v1d, Atp6v1e1, Atp6v1g1, Basp1, Bmerb1, Bnip3, Brinp1, Cadps, Caln1,
Cap2, Cct8, Cdc42, Cdc50a, Cend1, Cfap36, Cfl1, Chchd10, Chchd2, Ckb, Clgn, Clip3, Clstn2, Cmpk1, Col25a1, Cops3, Cox5a, Cox7a2, Coxfa4, Cplx1, Cplx2, Cpne4, Scp2, Dazap2, Dctn5,
Ddc, Dkk3, Dnaja1, Dnajc5, Dnm1, Dstn, Dynlt3, Eeig2, Eid2, Eno1, Eno2, Erc2, Fabp3, Fam184a, Fam204a, Fbxo28, Fdft1, Fgf1, Foxa1, Gapdh, Ghitm, Gldn, Glra3, Glrx3, Gnb1,
Got1, Gpi1, Grina, Gsg1l, Gucy2c, Hnrnpa0, Hspa8, Idh3a, Idh3b, Ifitm10, Ift57, Kcnd3, Kcnip3, Kif5c, Klc1, Lars2, Lbh, Ldhb, Ldoc1, Lix1, Lmcd1, Lmo3, Maged1, Map7d2, Mapk9,
Mdh1, Mdh2, Mgst3, Micu3, Mif, Mims2, Mpc1, Mrfap1, Mrpl3, Msi2, Psap, Myl12b, Myl6, Napb, Napg, Nccrp1, Ndnf, Ndrg3, Ndrg4, Nme1, Nos1ap, Nrip3, Nrn1, Nsf, Ociad1,
Olfm3, Omg, Pacsin1, Pals2, Pbx3, Pdha1, Pdhb, Pdzd11, Pex5l, Pgam1, Pgk1, Pip4p2, Pitpna, Pkm, Plcxd2, Pld5, Pnpo, Polr3k, Pomp, Pou3f2, Ppa2, Ppia, Ppme1, Ppp2ca, Ppp2r1a,
Ppp3r1, Prkar1a, Psma2, Psmc6, Ptpn5, Rab3a, Rab3c, Rab6a, Rab6b, Rab7, Ramac, Rangap1, Rap1gds1, Rasl11b, Rbm3, Rcan2, Reep5, Rerg, Retreg1, Rgs6, Rnf11, Rnf14, Rtca, Rtf2, Rtn3,
Sae1, Sars1, Satb1, Scoc, Scrn1, Sec22b, Selenok, Serpine2, Sfxn3, Sgip1, Sgtb, Sh3bgrl2, Sh3bgrl3, Slc24a3, Slc25a4, Slc25a5, Slc35f1, Slc38a1, Slc6a3, Smim14, Sms, Snap25, Sncb, Sncg, Sod2,
Sox6, Spats2l, Sri, Srp9, Ssbp2, Stk39, Stmn2, Stmn3, Stxbp1, Sucla2, Sv2c, Syn1, Syt1, Tcf25, Thy1, Tigar, Tom1l2, Tpbg, Tpi1, Trhr, Tspyl4, Tstd3, Ttc1, Tuba1a, Tuba4a,
Tubb2a, Tubb4a, Tubb4b, Ubb, Ube2j1, Ube2n, Ubl7, Ubqln1, Uchl1, Uqcrfs1, Vamp2, Vapa, Vcp, Vps29, Vps41, Vsnl1, Wbp2, Ypel5, Ywhab, Ywhae, Ywhag, Ywhah, Ywhaz, Zdhhc2, Zwint

Down-regulated or lower (250):
0610030E20Rik 5031439G07Rik AI593442 Amot Ank3 Apc Arhgap21 Arid1a Arid2 Arid3a Arpp19 Arrdc3 Asxl3 Atf7 Atf7ip Atl3 Atxn7 Bach2 Baz2a Baz2b Bcl9l Bicra Bltp2 Brd10 Brwd3
Btbd7 Cacng4 Carmil1 Cbln4 Ccdc88a Ccnt2 Cdk19 Celsr3 Cep350 Cep85l Chd1 Chd7 Chd9 Cic Clock Cnot6 Cnot6l Cpeb4 Crebbp Ctdsp2 Cttnbp2 Cttnbp2nl Dcx Dennd5a Dgkk
Dicer1 Dnmt3a Dst Dusp18 Dzip1 Ep300 Epc1 Erbin Etl4 Fadd Fcho2 Fgd4 Fmnl2 Foxo3 Frmd4a Gabpb2 Gabrq Gan Garre1 Gid4 Greb1l Gse1 Gxylt1 Hdac4 Hic2
Hipk2 Hivep1 Hivep2 Huwe1 Ikzf4 Ino80d Iqsec1 Irs1 Itpr1 Itsn2 Jarid2 Kat6a Kbtbd11 Kcnk3 Kdm6a Kif13a Kif16b Kif21b Klf7 Klf9 Kmt2c Kmt2d Kmt2e Knop1 Lcor
Lcorl Lims1 Lpp Lrp1 Lrp8 Lrrc8b Macf1 Maml1 Marf1 Mast4 Mbd6 Med13l Mfhas1 Mgll Mier3 Mllt10 Mllt6 Mn1 Mob1a Mtf2 Mxd1 Mycbp2 Myo10 Nav2 Nav3
Ncoa6 Ndst1 Nefh Nfatc3 Nfia Nfib Nfic Nfix Nhsl1 Nol4l Nr6a1 Nup153 Otx2 Oxsr1 Pabpc1 Pank3 Pag1 Pclo Pcnx1 Pde8b Phf21a Pigm Pkn2 Plec Plekhh1
Plxnc1 Pou2f1 Pou2f2 Ppard Pkd1 Prr14l Prrc2b Ptbp1 Ptch1 Pttg1ip Pum2 Qser1 Ralgds Ranbp2 Rc3h1 Rev3l Rffl Rfx3 Rfx7 Rnf217 Runx1t1 Sall1 Samd4b Sbf2 Sesn3
Setbp1 Sh3glb1 Sh3pxd2a Shank1 Ski Slc72a1 Slx4 Smad7 Smurf2 Sox12 Sp1 Spen Spred1 Ssh1 Stard9 Stc1 Stk35 Ston2 Stox2 Susd6 Tab2 Tbc1d14 Tcf12 Tead1 Tenm4
Tet1 Tet2 Tet3 Tjp1 Tmcc1 Tmcc2 Tmem132d Tmem229a Tmtc1 Tnrc6a Tnrc6b Tnrc6c Tns3 Traf3 Trp53inp1 Ttc28 Ttll4 Ubn2 Uck2 Unc13c Usf3 Usp31 Usp34 Usp49 Vwa5b1
Wasf2 Wdfy3 Wnk1 Wnk3 Yod1 Zbtb10 Zbtb20 Zbtb34 Zc3h12c Zc3hav1l Zcchc14 Zcchc3 Zfhx2 Zfhx4 Zfp236 Zfp281 Zfp362 Zfp41 Zfp516 Zfp532 Zfp592 Zfp609 Zfp652 Zfp704 Zim1

Study: GSE64452
